# Neuron Gene Module From Cerebral Cortex PMID18849986

Organism: Homo sapiens
Source: Enrichr library HDSigDB Human 2021
Set type: gene signatures collected for Huntington's disease research
Resource: https://www.hdinhd.org/

Genes (905):
AAK1, AAR2, AASDHPPT, ABAT, ABCA7, ABHD2, ABI1, ABI2, ABRAXAS2, ACACB, ACADVL, ACLY, ACP1, ACSL3, ACTN4, ACTR2, ADAM10, ADAMTS8, ADCY2, ADK, AGAP1, AGGF1, AGPS, AIDA, AIP,
AKAP10, AKAP11, AKR7A2, AKR7A3, AKR7L, ALDH3A2, ANAPC5, ANK2, ANKHD1, ANKHD1-EIF4EBP3, ANKMY2, ANKRD12, ANKRD26, AP2B1, APBB2, API5, APLP2, AQP6, ARF1, ARF4, ARFGEF1, ARFIP1, ARHGEF9, ARIH1, ARL1,
ARL4C, ARL6IP5, ARMC1, ARMCX3, ARMCX6, ARPC2, ARPC5, ARPP19, ASIC1, ATF2, ATG5, ATP1B1, ATP2A2, ATP2B2, ATP2B4, ATP5MC3, ATP6AP2, ATP6V1A, ATP6V1B2, ATP6V1C1, ATP6V1D, ATP6V1G2, ATP8A1, ATRNL1, AVL9,
AZIN1, B3GALNT1, B4GALT6, BAG2, BBS4, BBS7, BCAN, BCAP29, BCAT1, BCL2L1, BCL2L2, BCLAF1, BECN1, BHLHE40, BICD2, BLVRA, BMPR2, BPNT2, BTRC, BUB3, BZW1, C1QBP, C2CD3, CAB39, CACNB2,
CALM1, CALM2, CALM3, CAMK2A, CAMKK2, CAMSAP1, CAND1, CANX, CAPN7, CAPRIN1, CAPZA2, CARHSP1, CASK, CCDC6, CCDC86, CCDC88A, CCNC, CCNG2, CCT2, CCT4, CD164, CD200, CD46, CDC16, CDC27,
CDC40, CDC50A, CDC5L, CDH2, CDH8, CDK13, CDK14, CDK17, CDKN2C, CDR1, CDV3, CEBPG, CEP57, CEP68, CHMP1B, CHMP5, CHN1, CHN2, CHST10, CIB1, CITED2, CKMT2, CLASP2, CLCN4, CLINT1,
CLTC, CMAS, CNOT8, CNTN1, CNTNAP2, COASY, COG4, COG5, COL11A1, COL6A1, COMMD10, COPA, COPS8, CORO1C, COX11, CPD, CPLX2, CPSF6, CPT1A, CREB1, CREBL2, CRK, CRKL, CRYZL1, CSNK1A1,
CSNK1G3, CTTN, CUL1, CUL3, CUL4B, CUL5, CXCL12, CXCL14, CYLD, CYP51A1, CYRIA, DAZAP2, DCAF1, DCHS1, DCLK1, DCTD, DCTN4, DCTN5, DCUN1D4, DCXR, DDOST, DDX1, DDX18, DDX3X, DERL1,
DFFA, DGKI, DHRS3, DHRS7, DHX15, DHX9, DIP2C, DLAT, DLG1, DLG2, DLG3, DMD, DMPK, DNAAF11, DNAAF5, DNAJA1, DNAJB4, DNAJC10, DNM1L, DPF3, DPYSL3, DR1, DRD1, DST, DSTYK,
DUSP3, DUSP9, DVL2, DZIP3, EBAG9, ECHDC1, ECHDC2, ECPAS, EDEM3, EEF1E1, EID1, EIF1AX, EIF1AY, EIF3B, EIF4B, EIF4E2, EIF4EBP3, EIF5, ELAVL2, ELP4, EMC1, ENGASE, ENSA, EPB41L2, EPB41L3,
EPHA5, ERBB4, ETF1, ETFDH, ETS2, ETV1, EWSR1, EXOC5, FADS2, FAF2, FAM13B, FAM162A, FAM168A, FAM193A, FAM20B, FAR2, FASTKD2, FBXO28, FBXW11, FDX1, FEM1B, FEN1, FEZ2, FGF12, FGF13,
FGF14, FGFR1, FHL1, FKBP1A, FKBP1C, FLI1, FLII, FLOT2, FOXJ3, FTSJ3, FUBP1, FUS, FZD3, G3BP2, GABRA5, GABRB3, GABRG2, GABRG3, GAD1, GALK2, GALNT2, GAPVD1, GAS7, GCN1, GCOM1,
GDAP1, GDE1, GDI2, GEMIN2, GFPT1, GHITM, GIN1, GINS1, GLRB, GLS, GLYR1, GMEB2, GMFB, GNB1, GNB5, GNS, GOLGA1, GOLT1B, GON4L, GORASP2, GOSR1, GPHN, GRB10, GRIA1, GRIA3,
GRIN2A, GRSF1, GTF2A2, GTF2H1, GTF2I, GTPBP4, GUCY1B1, GUSB, GYG1, H1-2, H2AZ2, HADHA, HCCS, HDGFL3, HECW1, HERC4, HLF, HMGCR, HMGCS1, HNRNPA0, HNRNPDL, HNRNPUL2, HSBP1, HSD17B10, HSF2,
HSP90B1, HSP90B2P, HSPA13, HSPA14, HSPA4, HSPA4L, HSPA8, HSPA9, HSPD1, HSPH1, HYPK, IDH3A, IDS, IKZF4, IL6ST, ILF3, ILRUN, ING1, INTS5, IPO5, ISCA1, ITFG1, ITGA7, ITGB1BP1, ITGB5,
ITPR1, ITSN1, ITSN2, JARID2, JMJD6, KBTBD11, KCNAB1, KCNJ14, KCNJ3, KCNJ9, KCNK1, KCNV1, KHSRP, KIDINS220, KIF22, KIF3A, KIFBP, KITLG, KLC1, KLHDC2, KLHL12, KLHL7, KMT2A, KPNA1, KPNA4,
KYAT1, LANCL1, LAPTM4B, LEPROTL1, LETM1, LGALS8, LIG4, LIMCH1, LIN7C, LRP12, LRPPRC, LRRD1, M6PR, MACROH2A1, MAFB, MAML1, MAN1A1, MAP1B, MAP1LC3B, MAP1LC3B2, MAP2, MAP2K1, MAP2K3, MAP3K7, MAPK1,
MAPK14, MAPK8, MAPK9, MAPKAPK5, MAPRE2, MARCHF5, MARCHF6, MARCHF7, MARK1, MAT2A, MAT2B, MATR3, MAX, MBNL1, MBNL2, MCFD2, ME2, MED13, MED21, MED6, MED7, MEF2C, MET, METRN, MFN1,
MFSD6, MLLT10, MLX, MMADHC, MORC2, MRFAP1, MRFAP1L1, MRPL3, MRPL35, MRPL42, MSANTD3-TMEFF1, MTF2, MTMR1, MTMR4, MTREX, MTX1, MUTYH, MYO1B, MYZAP, N4BP2L1, N4BP2L2, NAB1, NADK, NAP1L1, NAPG,
NARS2, NBN, NBR1, NCOA1, NCOA2, NCOR1, NDC1, NDRG3, NDST1, NDUFB5, NDUFS1, NDUFS4, NELFA, NELL2, NENF, NF1, NFATC2IP, NFU1, NFYB, NLK, NMD3, NNT, NOL7, NOLC1, NOP53,
NPEPPS, NPRL3, NPTX1, NRCAM, NRIP3, NRXN1, NSG1, NUDT21, NUDT4, OAZ1, OGA, OGT, OPA1, ORAI3, ORC4, OXCT1, PABPN1, PAFAH1B1, PAICS, PAK1, PAK4, PANX1, PARN, PBLD, PCMT1,
PCNX2, PCYOX1, PDE4B, PDE4D, PDE6D, PDHB, PDIA6, PDP1, PDS5B, PEDS1, PEDS1-UBE2V1, PEG10, PEG3, PEX19, PEX3, PEX5, PFDN5, PGK1, PGRMC1, PHTF1, PHTF2, PICALM, PIK3CA, PIK3CB, PIP4K2B,
PITPNA, PJA2, PKN1, PLA2G5, PLCB1, PLCB4, PLCL2, PLEKHB2, PLPBP, PLXND1, PNMA1, PNMA8A, POFUT2, POLDIP3, POLR2K, POLR2M, POLRMT, POP5, PPARD, PPFIBP1, PPID, PPM1A, PPM1E, PPP1R12A, PPP1R16B,
PPP2R5C, PPP3CA, PPP3R1, PPP4R3A, PRDM2, PRDX3, PREPL, PRICKLE4, PRKACA, PRKACB, PRKAG2, PRKAR1A, PRKCI, PRKDC, PRKRA, PRMT5, PRNP, PRP4K, PRPF4, PRPF6, PRR14, PRUNE1, PRUNE2, PSAP, PSIP1,
PSMA3, PSME3, PTBP3, PTGR2, PTP4A1, PTPN11, PTPRD, PUM2, PURA, R3HDM1, RAB11A, RAB14, RAB23, RAB27B, RAB2A, RAB3GAP1, RAB3GAP2, RAB4A, RAB5A, RAB7A, RABEP1, RABEP2, RABGGTB, RAD17, RAD21,
RAD23B, RAF1, RALB, RAMP1, RAN, RANBP2, RANBP9, RAP1GDS1, RASA1, RASGRF1, RBBP4, RBFOX2, RBM25, RBM38, RBM6, RCHY1, RCN2, RCOR3, REEP5, RERE, RFK, RFX7, RGS4, RGS5, RIC3,
RIMS1, RIOX2, RNASEH1, RNF14, RNF146, RNF19A, RNGTT, ROCK2, RPE, RPEL1, RPL15, RPL3, RPL38, RPRD1A, RPS6KA2, RPS6KA3, RPS7, RRM1, RRN3, RRN3P2, RSL24D1, RSRC2, RSRP1, RTCA, RTF1,
RTN4, RUFY3, S100A1, SAP18, SART1, SART3, SCAMP1, SCARB2, SCN2A, SCRN3, SCYL2, SDHC, SEC23A, SELENOT, SENP3, SEPTIN11, SERF2, SERINC1, SERINC3, SERPINI1, SERTAD2, SET, SETSIP, SF3A2, SFPQ,
SH3BGRL, SH3BP5, SKP1, SLC12A4, SLC12A9, SLC1A1, SLC25A40, SLC25A46, SLC38A7, SLC39A6, SLC39A8, SLC39A9, SLC6A15, SMAP1, SMARCA2, SMARCE1, SMC3, SNAP25, SNAPC3, SNCA, SNRPA, SNRPD1, SNRPN, SNURF, SNX10,
SNX2, SNX3, SNX4, SOCS2, SOCS5, SOD1, SORBS1, SORT1, SPAG9, SPCS3, SPEN, SPSB3, SPTBN1, SPTLC1, SPTSSA, SQLE, SREBF1, SRP72, SRPK2, SRRT, SRSF1, SRSF2, SRSF3, SRSF8, SSR1,
SSRP1, SSX2IP, ST6GAL1, ST6GALNAC4, ST8SIA1, STAU1, STIP1, STK10, STK4, STRAP, STX7, SUMO3, SUPT4H1, SYN2, SYNCRIP, SYNJ1, SYT1, TAC1, TAF1D, TAF9B, TASP1, TBC1D5, TBC1D9, TBL1XR1, TBR1,
TCAF1, TCF7L1, TFCP2, TGFB3, TGOLN2, TIMM10B, TIMM17A, TM2D3, TM6SF1, TM9SF2, TMCC2, TMED2, TMEFF1, TMEM14A, TMEM183A, TMEM183BP, TMEM184B, TMEM230, TMEM248, TMEM50B, TMT1A, TMX4, TNFRSF21, TOMM22, TOMM6,
TOMM70, TOX4, TPD52, TPM1, TPM4, TRA2A, TRA2B, TRAK1, TRAM1, TRAPPC3, TRIB2, TRIM23, TRIM27, TRIM32, TRIM33, TRPC1, TSPAN3, TSPAN9, TSPYL5, TSR1, TTC3, TTC33, TTPAL, TUBGCP3, TULP4,
TUSC3, TUT7, TWF1, TXN2, TXNDC15, TXNDC9, U2AF2, UBA5, UBA52, UBAP2L, UBE2A, UBE2B, UBE2D3, UBE2H, UBE2L3, UBE2L5, UBE2N, UBE2NL, UBE2V2, UBE2W, UBE3A, UBE4B, UBXN4, UCHL3, UCHL5,
UNKL, UPF3A, UQCRC2, USO1, USP10, USP4, USP46, USP7, USP9X, UTP3, UTRN, VAMP4, VCAN, VLDLR, VPS45, VSIG10, VSNL1, WAC, WARS1, WBP1L, WBP4, WDFY3, WDR45B, WTAP, XPNPEP1,
XPO7, XRCC5, YAF2, YIPF5, YLPM1, YME1L1, YOD1, YTHDC2, YWHAH, YWHAQ, YWHAZ, YY1AP1, ZBTB18, ZC3H14, ZC3H15, ZC3H4, ZEB1, ZER1, ZFAND5, ZFR, ZFYVE9, ZKSCAN5, ZMYND11, ZMYND8, ZNF207,
ZNF318, ZNF410, ZNF444, ZNF711, ZWILCH

Study: PMID:18849986
